UBE2R2
Homo sapiens, CM4AI KOLF21J CRISPRi Gene Perturbation Atlas, Harmonizome

Up-regulated genes (216):
ITIH6, IL23R, PDCD1LG2, RSPH14, PADI6, PITX2, CD22, APOBEC4, CYP4A11, GLT1D1, TGM6, MRPL43, SLC34A1, SEPTIN12, C1orf162, GRB7, PAIP2B, TMEM132E, PLCL2, TMEM176B, FADS3, ADNP, GOLGA8Q, ANKRD55, MT3,
AVP, HSPB2, ST8SIA1, GLUD2, FAM217B, P2RY13, CNTROB, GFI1, KCNJ8, MUC5B, EDN1, NOTCH2NLB, TRPV5, GOLGA8N, TF, LRRC71, PHF19, DUOX2, BEST3, KHDC1L, NPY2R, NOG, SAT1, USP9X, ASCL3,
GPR61, S100A1, CFAP206, VSX2, SNX31, SLC6A20, C20orf204, TAL2, NECTIN4, LYVE1, HSH2D, PDE8B, CCIN, CPLX4, VASP, ARMCX5-GPRASP2, ADTRP, CLEC2A, RBM20, H2BC3, C1orf141, MRLN, ABCA10, GPR62, CFAP47,
METTL21C, BATF, TGM7, PARVG, C2CD4A, PRRT1B, SEC14L3, CFAP276, PACSIN2, DPP3, CDKN2A, ANXA1, CFHR3, ZAR1, MYLK2, PROP1, IL25, TBC1D28, SEZ6L, OLAH, PPBP, GEMIN2, ZNF560, IL12A, OR51B5,
ACKR2, ATOH8, ZMYND10, NOTUM, GATA6, NT5C, C17orf75, PLAC1, SLCO2B1, CIBAR2, FBXL8, FLRT3, DCAF12L2, NANOS3, PKD2L1, CALHM2, TLX2, SPATA22, BST1, ESPNL, LACTBL1, LRRC32, ZG16, ACKR3, GABRB1,
PDLIM7, CXCL16, PCDHGB1, LBHD1, PTPRE, TAS2R1, FSHR, SLC9C2, OR52N2, LRRC46, ZNF99, CHRNA1, SPATA9, CLCN7, EFCAB3, HJURP, HLA-DRA, MAB21L3, LACRT, KLRF1, OR6B1, IGFL2, SLC35D3, PRB2, ZNF705D,
ITPRIPL1, ZNF831, ZBTB38, HS3ST6, H2BW2, SRGN, POSTN, PHF11, PNMA8C, GPR50, CARNS1, CD79A, HTRA4, HAS3, ROM1, CTAGE4, DEFB134, ANGPTL5, TSPAN19, ZXDB, CORO6, PRRT2, LITAFD, SLCO3A1, CTRC,
FAM240A, IL13RA1, KANK3, BLVRA, SLC6A13, OR10G3, GALNT5, KCNA5, ZAR1L, SLC4A1, CNTN6, OR2H2, CAV2, C10orf88, BCL2L15, THEMIS, DHRS9, WNT7A, GJD2, PIK3R6, ACR, OVCH1, CTAGE15, MUSTN1, OVOL3,
ERVV-2, SPATA31G1, MZB1, SYCP1, CYP2E1, HGS, HDHD3, PANO1, OLFM4, MBTD1, GLYATL3, PRSS55, IFITM5, LIPJ, C10orf90, IRX4
